# P110Α Supply Growing Fetus GSE126046 1

Organism: Mus musculus
Source: Enrichr library RNAseq Automatic GEO Signatures Mouse
Set type: genes differentially expressed between conditions of a GEO RNA-seq study

Up-regulated or higher (250):
1500009L16Rik, 1700020L24Rik, 1810049J17Rik, AA414768, Adat3, Adgrl1, Ahdc1, Aldh1a3, Ankrd33b, Arf1, Por, Arhgap31, Arhgdib, Atf5, AW011738, Bag3, Bag6, Barx2, Basp1, BC002163, Bcr, Bex3, Bloc1s4, Bst2, C1qtnf6,
C5ar2, Cad, Cbx2, Cbx4, Cdk5rap2, Cdx2, Champ1, Cited2, Cldn18, Clec12b, Clec1b, Col4a2, Cpeb3, Creb3l1, Csf1, Cyfip2, Cyp39a1, Dctn1, Ddit4, Ddx18, Desi1, Dhdds, Dhrsx, Dhx37, Disp1,
Dlg3, Dmrta2, Dnajb12, Dnajb2, Dsg2, Efhd2, Efnb2, Eif3b, Eno1b, Enpp3, Epop, Erhrt-ps, Ets2, Exosc10, Fam13a, Fam174b, Faxc, Fbxo27, Fndc3c1, Foxf2, Foxk1, Foxq1, Frmd4a, Fscn1, Furin,
Fut2b, Gab1, Galnt2, Gatad2a, Gfod1, Gfpt1, Gjb4, Gm10036, Gm10233, Gm10518, Gm10645, Gm26558, Gm26596, Gm7803, Gm7809, Gna14, Gnaz, Gon4l, Gtf3c4, H2ax, Hand1, Haus4, Hexim1, Hic1, Hk1,
Hnrnpa0, Hnrnpab, Hnrnpul1, Hsd11b2, Hspa1b, Hsph1, Hycc1, Hyou1, Ift54, Igsf3, Insyn1, Ints3, Irs2, Jun, Kcnk1, Kdm2b, Khdrbs1, Kif5c, Lama4, Letm1, Lmx1b, Lrrn2, Maml3, Map1s, Map7d1,
Mapk6, Mast2, Med13l, Mfap3l, Mfsd11, Mideas, Mink1, Mmp15, Mpzl1, Mpzl2, Mrfap1, Mucl3, Myh14, Ncam1, Nfkbib, Ngf, Nkd2, Myc, Npnt, Nrip1, Nuak1, Nudc, Pde4dip, Pelp1, Pik3cb,
Pim3, Pitrm1, Pak1, Pla2g4d, Pla2g4e, Plekhg6, Ppp1r13l, Ppp1r9b, Ppp2r3d, Prex1, Prl5a1, Prl7c1, Prrc2a, Psg22, Psmd3, Pspc1, Ptges3-ps, Ptms, Ptp4a3, Ptprf, R3hdm4, Rap1gap, Rbm8a, Rassf4, Rprd1b,
Rps29, Rps4l, Rtn1, Rusc2, Scand1, Scn9a, Sct, Sdf2l1, Sel1l, Selenok-ps8, Selp, Sema4c, Sema7a, Septin5, Sh3pxd2b, Siral2, Ski, Slc23a4, Slc25a22, Slc25a31, Slc27a6, Slc4a8, Slco3a1, Smad3, Smad7,
Smoc1, Snai1, Sod3, Sox11, Sox21, Sox9, Tada3, Taf13, Tbc1d16, Tbc1d9, Tcf4, Tcof1, Tekt1, Tenm4, Tfap2c, Timp3, Tlnrd1, Tmc5, Tmprss6, Tmsb10, Tmsb15l, Tnrc18, Tob2, Tomm6, Trim8,
Triobp, Trir, Tsc22d4, Ttyh3, Txndc11, Ubald2, Ube2ql1, Ube4b, Ubxn8, Usp36, Vangl1, Vcan, Vcp, Wbp11, Wdr6, Wfs1, Wipf1, Wnt7a, Zcchc10, Zfp217, Zfp362, Zfp579, Zfp74, Zfp771, Zyx

Down-regulated or lower (249):
4930486L24Rik, 9330151L19Rik, Abca8a, Acat1, Acer3, Ackr4, Acyp2, Adipor2, AI854703, Ak3, Akr1e1, Ankrd44, Aph1c, Ar, Asf1a, Atp6ap2, Atp6v0e2, Atp6v1a, AW822252, B2m, BC025446, Birc7, C1qtnf3, C730034F03Rik, C77370,
Casp12, Ccne2, Cd300lb, Cd81, Cfh, Chn2, Chpt1, Clca3a1, Cnrip1, Cped1, Cpq, Cyb561, Cyp2c70, Decr1, Dhrs3, Dmrtc1a, Dnajb4, Dpf1, Dram2, Dse, Dsel, Dynlt1c, Dynlt3, Ear1, Emb,
Ephb2, Etd, Exoc4, Fam177a, Fam180a, Fbln5, Fbxo44, Fbxo8, Fes, Fgl2, Fnip2, Ftl1-ps1, Fxyd1, Fxyd3, Galnt11, Ggta1, Ginm1, Gk, Glcci1, Gm12844, Gm13034, Gm13135, Gm13340, Gm14322, Gm18537,
Gm18716, Gm21769, Gm28437, Gm29216, Gm3055, Gm38317, Gm38393, Gm4332, Gm4707, Gm7367, Gm8730, Gm9790, Gpr176, Grem1, Gsap, Gstm2, Gstt2, Guf1, Gvin-ps4, Gyg1, Gzmc, Gzmd, Gzmf, Gzmg, H2-Q4,
H2-Q6, H2-T22, Hacd1, Hacd4, Hacl1, Hbegf, Hc, Hikeshi, Hsd11b1, Htr2a, Iah1, Ifitm2, Igfbp5, Igsf6, Il15, Impact, Inpp5k, Kcng3, Klhdc1, Laptm4b, Larp1b, Layn, Lcorl, Lgals1, Llph-ps2,
Lpar1, Lpl, Lpo, Lrpap1, Lrrc40, Ly86, Marchf1, Marchf2, Mbnl1, Memo1, Mgp, Mgst1, Mgst3, Mindy4, Morc1, Pfn2, Mrap, Mrip-ps, mt-Atp6, mt-Co1, mt-Nd1, Myl12b, Naa20, Naalad2, Ncapd3,
Ncoa4, Nipal4, Nlrp12, Ntrk2, Nudt5, Ogn, Or1ab2, Or51e2, Osbpl9, Oscp1, Ovgp1, P4ha3, Papln, Pcdh7, Pcyt1a, Pdlim3, Pdxk, Pgam1-ps2, Phgr1, Pla1a, Plac9, Plk-ps1, Ccn3, Pnpo, Postn,
Ppp2r5a, Pramel4, Prdx6, Prkra, Ptgr1, Ptprr, Rab20, Rai2, Rarb, Retreg1, Rmi2, Rnase4, Rnf13, Rpl23a-ps3, Rxfp1, Selenbp1, Sema3g, Serhl, Serping1, Sh3glb2, Sirpb1c, Slc16a2, Slc39a2, Smarca1, Smim1,
Snx1, Sox5, Spred3, Srpx, Stap1, Steap4, Rp2, Stom, Stx6, Styk1, Syn2, Tagap, Tbc1d2b, Tef, Thra, Thsd4, Tmem150a, Tmem176a, Tmem176b, Tmem216, Tmem254, Tmem35b, Tmem45a, Tmem47, Tmt1a,
Tmt1b, Tnfrsf14, Tnfrsf21, Tnfrsf26, Tnfsf13, Tnnc1, Trip6, Trpm1, Ttll2, Ubac2, Unc93a, Upb1, Usp3, Vmn1r58, Vtcn1, Yaf2, Zdhhc15, Zfp1006, Zfp268, Zfp367, Zfp54, Zfp639, Zfp784, Zfp948

Study: GSE126046
